Gene set: CPC005 VCAP 24H-trimeprazine tartrate-10.0
Species: Homo sapiens
Database: Enrichr library LINCS L1000 Chem Pert
Set type: genes differentially expressed after treatment with a drug or compound
Resource: https://clue.io/

Up-regulated or higher (21):
ARHGAP28 BATF CA12 CBFA2T2 CDC25B CDK2 CEP72 CHRDL1 CIZ1 DNAJC9 DSG2 EP400 ERBIN GNB5 IFT81 IL22RA1 MMP2 NAXD NOTCH1 PKLR RPL18

Down-regulated or lower (3):
ARID4B, CYLD, HTR3A
